Organism: Homo sapiens
Source: Harmonizome dataset Carcinogenome Chemical Perturbation Carcinogenicity Signatures
Set type: small molecule perturbation
Association: gene-small molecule perturbation associations by differential expression of gene following small molecule perturbation
Measurement: gene expression by L1000 assay

Increased expression (115):
PPARG STIMATE CSK ABCC5 HERC6 PPP1R13B TLR4 CIAO3 RPP38 MAMLD1 SLC25A14 CCNF STAP2 NMU CASP10 MAP7 EPHB2 PLSCR1 MAPK1IP1L LCN2 OASL IFIT1 IKBKE CASP5 SLC75A1
GPATCH8 IFIT5 EVL LGR5 TIAM1 RTP4 PDYN IFIT3 APLNR PLSCR3 MX2 RSAD2 NENF GMPR OAS2 IFI44 FASTKD5 BIRC2 GATA1 ARID4B NANOS2 IFI44L ATF7IP2 SPON1 TPSG1
GJC2 GATA2 RIGI FAM3A DUOX2 GARRE1 CDX1 SULT1B1 RBMX2 IFIT2 PCSK7 ITGAX CEP57 RASL10A TPSD1 SOX17 OAS1 NPPA RAD54L TRIM25 CHRNG WNT11 S100A5 INPPL1 E4F1
CCNT1 NECAB2 HSPA1L HLA-DRA GTPBP2 DLEC1 RHOT2 FUT5 AQP1 RPGR MIIP CAPN5 CASP6 NEK11 MTM1 SDHB VDR PLEKHA8 ZNF562 GALNT8 IL25 RBM22 MX1 ASH2L CHAD
TSNAX NAAA SHQ1 PIGZ MORN1 ID1 ECEL1 PIM2 OLIG2 EXTL1 TMSB4Y IFI35 IFI6 CCR2 DACH1

Decreased expression (50):
- MAPK13 (mitogen-activated protein kinase 13)
- NT5DC2 (5'-nucleotidase domain containing 2)
- ITGAE (integrin subunit alpha E)
- MRPS2 (mitochondrial ribosomal protein S2)
- HSD17B11 (hydroxysteroid 17-beta dehydrogenase 11)
- TRIB3 (tribbles pseudokinase 3)
- LDHD (lactate dehydrogenase D)
- IARS2 (isoleucyl-tRNA synthetase 2, mitochondrial)
- POLR2I (RNA polymerase II subunit I)
- PCNA (proliferating cell nuclear antigen)
- TSEN2 (tRNA splicing endonuclease subunit 2)
- CNDP2 (carnosine dipeptidase 2)
- TLCD3A (TLC domain containing 3A)
- HMGCS1 (3-hydroxy-3-methylglutaryl-CoA synthase 1)
- VAT1 (vesicle amine transport 1)
- DHRS7 (dehydrogenase/reductase 7)
- ITGB1BP1 (integrin subunit beta 1 binding protein 1)
- TMEM147 (transmembrane protein 147)
- PEG10 (paternally expressed 10)
- CCNB2 (cyclin B2)
- TBCB (tubulin folding cofactor B)
- SESN1 (sestrin 1)
- OXA1L (OXA1L mitochondrial inner membrane insertase)
- AP3S1 (adaptor related protein complex 3 subunit sigma 1)
- GNA11 (G protein subunit alpha 11)
- SCAND1 (SCAN domain containing 1)
- ANKRD27 (ankyrin repeat domain 27)
- HLA-DMA (major histocompatibility complex, class II, DM alpha)
- SGCE (sarcoglycan epsilon)
- TPCN1 (two pore segment channel 1)
- COX6B1 (cytochrome c oxidase subunit 6B1)
- ASAP2 (ArfGAP with SH3 domain, ankyrin repeat and PH domain 2)
- GOLGA8F (golgin A8 family member F)
- SSNA1 (SS nuclear autoantigen 1)
- REEP5 (receptor accessory protein 5)
- S100A14 (S100 calcium binding protein A14)
- PSENEN (presenilin enhancer, gamma-secretase subunit)
- PLK2 (polo like kinase 2)
- RELB (RELB proto-oncogene, NF-kB subunit)
- XPNPEP3 (X-prolyl aminopeptidase 3)
- CRISP3 (cysteine rich secretory protein 3)
- RETN (resistin)
- PSME1 (proteasome activator subunit 1)
- LGALSL (galectin like)
- RAB38 (RAB38, member RAS oncogene family)
- CYB5A (cytochrome b5 type A)
- NFKBIA (NFKB inhibitor alpha)
- PALS2 (protein associated with LIN7 2, MAGUK p55 family member)
- CAPNS1 (calpain small subunit 1)
- DDX42 (DEAD-box helicase 42)

Gene list: CRCGN011_HEPG2_24H:B13
phenylephrine 40.8 um perturbation at 24 h in HEPG2 (Carcinogenome)
